Gene list: Aortas Egfr Smooth 18 GSE144838 1
Species: Mus musculus
Database: Enrichr library RNAseq Automatic GEO Signatures Mouse
Study: GSE144838
Set type: genes differentially expressed between conditions of a GEO RNA-seq study

Up-regulated or higher (250):
Pdlim3, Pcp4l1, Bmal2, Map4, Slc24a3, Fgd4, Gm42785, Gm44715, Rgs5, Galnt15, Col5a1, Kcnmb1, Tagln, Cav1, Map1b, Smtn, Fstl1, Ahnak2, Entpd1, Akt3, Gm17131, Adcy5, Tpm2, Olfml2a, Mn1,
Atp2b4, Gm43540, Sh3pxd2b, Ncam1, Cdk14, Gja1, Ccdc3, Rbpms, Camk2d, Rock2, Tspan2, Nfix, Nbeal1, Gm12123, Lama4, Nfia, Gnb4, Hip1, Cavin1, Taok1, Map3k20, Ntrk3, Adamts2, Ccn3, Gm45038,
Rasl12, Rprd2, Ltbp4, Foxp1, Zcchc24, Pign, Myl9, Postn, Myom1, Slfn9, Col3a1, Actn1, Dpysl3, Ptgis, Rc3h2, Hspg2, Gpc6, Sparcl1, Ccdc80, Aoc3, Pde5a, Pid1, Niban1, Cpa6, Ebf1,
Fam114a1, Mbnl1, Ehbp1l1, Bicd1, Lmod1, Plec, Traf5, Dlc1, Plxna4, Antxr1, Acta2, Maml2, Scara3, Zbtb38, Inpp4a, Tgfb3, Filip1l, Cdh13, Cplane1, Clasp1, Mrtfb, Zfp644, Dmpk, Fgf2, Senp7,
Mbd5, Rhoj, Synj2, Axl, Foxn2, Hivep2, Synpo2, Dmd, Kalrn, Plce1, Ttc28, Cped1, Gm13722, Sgcb, Elmo1, Mical1, Rcan2, Acer3, Mbnl3, Thbs3, Mef2c, Gm11960, Clip3, Ahnak, Ecm2,
Fbln2, Col6a1, Pygo1, Vim, Ddr2, Cilk1, Flna, Fry, Ppp1r12a, Fbn1, Heg1, Hivep1, Tpm1, Adarb1, Ano1, Zfp488, Samd4, Gm42927, Gm21769, Ppp1r12b, Apba1, Gm17132, Nf1, Lpp, Tmcc1,
Pi15, Nfib, Mical2, Cspg4, 9930111J21Rik2, Zeb1, Prelp, Gm44307, Zfhx3, Vezt, Msrb3, Itga9, Plcb4, Pdlim7, Crebbp, Cacna2d1, Susd5, Irag1, Grk1, Cep170, Marveld1, Col1a2, Aebp1, Col6a3, Psg16,
Crtc3, Ssbp2, Fn1, Filip1, Gask1b, Eln, Sorbs2, Synm, Diaph2, Mustn1, Plxna2, Sh3bgrl, Slit3, Col1a1, Zfp532, Mef2a, Islr, Lrp1, Ogn, Ptprs, Tnxb, Prrx1, Gm14769, Pcdh7, Ehd2,
5730480H06Rik, Ttc3, Creb5, Bgn, Zyx, Cacna1c, Itga5, Tcf7l2, Fchsd2, Map1a, Gjc1, Spsb1, Dpysl2, Ank, Rbms2, Gm37515, Syne1, Kcnab1, Tgfb1i1, Itga8, Pde3a, Ccnd2, Tmod2, Sspn, Heyl,
Fat4, Grk4, Zfp423, Bmpr2, Rock1, Abca8a, Jcad, Rbfox2, Flnc, Fblim1, Gm42669, Myh11, Jph2, Mical3, Sulf1, Fbxo32, Elk4, Cald1, Serpine2, Thsd4, Epb41l2, Pmp22, Mcam, Celf2, Col6a2

Down-regulated or lower (250):
Abcc2, Sri, Zfp706, Atp6v0c, B3gat2, Cyp2j11, Nfs1, Cdh16, St6galnac2, Rab5c, Tbc1d13, Nipsnap1, Smpdl3a, Tmt1a, Echdc2, Slc22a6, Khk, Apeh, Unc119b, Cfb, Spint1, Eps8l2, Acy3, Dmtn, Amacr,
Atp1b1, Nudt19, Lzts3, Mlec, Slc1a1, Msra, Prdx5, Plekhb2, Atp5mc3, Retreg2, Trpv4, Tmem176b, Mep1a, Trim7, Hpn, Gm10175, Atp6v1e1, Slc25a3, Stard5, Slc3a1, Aadat, Cyp2j5, Dmgdh, Cryl1, Map3k11,
Arl6ip1, Cth, Mettl26, Prelid1, Fbp1, Hgd, Tpd52, Slc22a1, Acsm2, Nit1, Tspan3, Pah, Umod, Dcaf11, Sult1d1, Cltrn, Pcbp1, Vdac1, Ndfip1, Keg1, Idh2, Tmem59, Cyb5a, L2hgdh, Slc17a1,
Slc60a2c, Aqp1, Paics, BC026585, Galnt11, Bphl, Pou3f3, Txn1, Slc34a1, Rnf5, Pth1r, Park7, Crot, Grhpr, Myo18a, Aldh7a1, Dynll2, Rnf181, Hsd3b8, Slc22a2, Csad, Mthfd1, Get3, Aadac, Ezr,
Psmd3, Gpr137b, Mgat3, Ankrd13c, Fxyd2, Hook2, BC034090, Akr1a1, Tkfc, Hnrnpf, Shmt2, 4833439L19Rik, Gabarapl1, Pafah2, Gpc4, Rab3ip, Plscr2, Tpi1, Slc6a18, Fuca2, Nceh1, Ahcy, Atp11a, Dhrs1, Peds1,
Rapgef3, Rab11fip3, Nherf1, Egf, Tmbim6, Suclg2, Rnf149, Myo6, Lrpap1, Rer1, Ldhd, Aldh8a1, Abhd17c, Atp5mc1, Kl, Stard10, Dhrs4, Suds3, Pgpep1, Selenbp1, Pipox, Aif1l, Spint2, Slc25a5, Gpx1,
Tmbim4, Gipc2, H2az1, Spg7, Cldn2, Hs6st1, Cyp4b1, Llgl2, Fuca1, Grcc10, Prkcz, Slc22a5, Pdzk1, Slc44a4, Hnf4a, Rufy3, Gcnt1, Iscu, Pecr, Hmgcl, Dvl1, Atp1a1, Kap, Pbld2, Dhcr24,
Ass1, Lrp10, Got2, Atp6v1a, Slc17a3, Ggt1, Wwc1, Aldh3a2, Ivns1abp, Ndfip2, Gcdh, Miox, Gss, Glb1l, Lamp1, Coq2, Qdpr, Cryz, Neurl4, Mlf2, 2610528J11Rik, Afg3l1, Aldh9a1, Pip4k2c, Rida,
Lap3, Dglucy, Tma7, Pgap6, Aldob, Napsa, Slc33a1, Tmem176a, Prdx1, Nus1, Papss1, Def8, Rhot2, Abca3, Klc4, Tmprss2, Lrp2, Slc23a1, AU040320, Esd, Itm2b, Kng1, Sord, Cops6, Guca2b,
H2aj, Gclm, Pebp1, Tcn2, Slc25a15, Cubn, Mfsd1, Atp6v1d, Ugt3a2, Rnaset2b, Aass, Pter, Adh5, Kifc3, Tomm20, Lactb2, Cdc42bpg, Cyba, Atp5pf, Os9, Sfxn2, Bpnt1, Map7, Kif12, Plpbp
